# TPCA-1

Organism: Homo sapiens
Source: Harmonizome dataset DeepCoverMOA Drug Mechanisms of Action
Set type: drug perturbation
Association: gene-small molecule associations by differential expression of gene following small molecule perturbation
Measurement: protein expression by mass spectrometry

High expression (100):
- CDKN1A (cyclin dependent kinase inhibitor 1A)
- GDF15 (growth differentiation factor 15)
- TP53 (tumor protein p53)
- PDCD4 (programmed cell death 4)
- DAP (death associated protein)
- SLFN5 (schlafen family member 5)
- NIBAN1 (niban apoptosis regulator 1)
- SLC7A11 (solute carrier family 7 member 11)
- IFRD1 (interferon related developmental regulator 1)
- PCK2 (phosphoenolpyruvate carboxykinase 2, mitochondrial)
- PLAU (plasminogen activator, urokinase)
- THSD4 (thrombospondin type 1 domain containing 4)
- SESN2 (sestrin 2)
- BHLHA15 (basic helix-loop-helix family member a15)
- TP53I3 (tumor protein p53 inducible protein 3)
- UPP1 (uridine phosphorylase 1)
- DHRS2 (dehydrogenase/reductase 2)
- SLC6A9 (solute carrier family 6 member 9)
- F13A1 (coagulation factor XIII A chain)
- SLC1A4 (solute carrier family 1 member 4)
- SYTL1 (synaptotagmin like 1)
- CD55 (CD55 molecule (Cromer blood group))
- DUSP4 (dual specificity phosphatase 4)
- RBCK1 (RANBP2-type and C3HC4-type zinc finger containing 1)
- MT1F (metallothionein 1F)
- ERN1 (endoplasmic reticulum to nucleus signaling 1)
- HID1 (HID1 domain containing)
- SERPINE1 (serpin family E member 1)
- ERLEC1 (endoplasmic reticulum lectin 1)
- LRRK2 (leucine rich repeat kinase 2)
- SELENOK (selenoprotein K)
- SEC11C (SEC11 homolog C, signal peptidase complex subunit)
- SEC24D (SEC24 homolog D, COPII component)
- PLEKHA3 (pleckstrin homology domain containing A3)
- HSPA13 (heat shock protein family A (Hsp70) member 13)
- KIAA1191 (KIAA1191)
- HOXB9 (homeobox B9)
- SULF2 (sulfatase 2)
- PRNP (prion protein (Kanno blood group))
- MSRB2 (methionine sulfoxide reductase B2)
- CDKN1B (cyclin dependent kinase inhibitor 1B)
- MKNK2 (MAPK interacting serine/threonine kinase 2)
- H2BC26 (H2B clustered histone 26)
- PYGM (glycogen phosphorylase, muscle associated)
- LRATD2 (LRAT domain containing 2)
- RIOK3 (RIO kinase 3)
- FAM107B (family with sequence similarity 107 member B)
- PSEN2 (presenilin 2)
- GPT2 (glutamic--pyruvic transaminase 2)
- TRIM2 (tripartite motif containing 2)
- ADGRG1 (adhesion G protein-coupled receptor G1)
- TIMP3 (TIMP metallopeptidase inhibitor 3)
- HBA1 (hemoglobin subunit alpha 1)
- POLR2M (RNA polymerase II subunit M)
- NFE2L2 (NFE2 like bZIP transcription factor 2)
- FUT1 (fucosyltransferase 1 (H blood group))
- TNFRSF10D (TNF receptor superfamily member 10d)
- MDM2 (MDM2 proto-oncogene)
- SLC16A6 (solute carrier family 16 member 6)
- F5 (coagulation factor V)
- SSR1 (signal sequence receptor subunit 1)
- LRP10 (LDL receptor related protein 10)
- PHLDB3 (pleckstrin homology like domain family B member 3)
- COL1A1 (collagen type I alpha 1 chain)
- PCDH1 (protocadherin 1)
- SLC38A1 (solute carrier family 38 member 1)
- FN1 (fibronectin 1)
- TNFRSF10B (TNF receptor superfamily member 10b)
- LYSMD3 (LysM domain containing 3)
- BKGD (beta-keto-L-gulonate decarboxylase)
- TDG (thymine DNA glycosylase)
- COQ8A (coenzyme Q8A)
- DNASE2 (deoxyribonuclease 2, lysosomal)
- KDSR (3-ketodihydrosphingosine reductase)
- COL14A1 (collagen type XIV alpha 1 chain)
- ETV5 (ETS variant transcription factor 5)
- FOXC1 (forkhead box C1)
- WIPI1 (WD repeat domain, phosphoinositide interacting 1)
- ZNF385B (zinc finger protein 385B)
- ADPRHL1 (ADP-ribosylhydrolase like 1)
- SYVN1 (synoviolin 1)
- CLGN (calmegin)
- IBTK (inhibitor of Bruton tyrosine kinase)
- GPD1 (glycerol-3-phosphate dehydrogenase 1)
- PLIN2 (perilipin 2)
- MAP1B (microtubule associated protein 1B)
- NUCKS1 (nuclear casein kinase and cyclin dependent kinase substrate 1)
- CBX4 (chromobox 4)
- HYOU1 (hypoxia up-regulated 1)
- ARHGEF2 (Rho/Rac guanine nucleotide exchange factor 2)
- PCMTD1 (protein-L-isoaspartate (D-aspartate) O-methyltransferase domain containing 1)
- EIF4EBP1 (eukaryotic translation initiation factor 4E binding protein 1)
- TMSB10 (thymosin beta 10)
- SSR4 (signal sequence receptor subunit 4)
- SLC33A1 (solute carrier family 33 member 1)
- SLC7A1 (solute carrier family 7 member 1)
- PSPH (phosphoserine phosphatase)
- RCN1 (reticulocalbin 1)
- BET1 (Bet1 golgi vesicular membrane trafficking protein)
- PGM3 (phosphoglucomutase 3)

Low expression (98):
NFE2L3 PLK1 CCNB1 IER2 CDC20 BUB1 G2E3 PTTG1 LTBP1 ZMYND19 DDN CEP55 ANLN AURKA UBE2S UBE2C PCLAF PRC1 EGFL7 ASPM TK1 ARL6IP1 BIRC5 AURKB RACGAP1
CCNA2 CDC6 CDKN3 SACK1D DLGAP5 CDCA2 KIF18B PRR11 FBXO5 PSRC1 EID2 CLSPN TTK PIMREG TOP2A RRM2 SKP2 ZNF483 PLOD2 TYRO3 SGO2 ARHGAP11A CCNB2 CENPM KIF20A
CDCA8 TPX2 KIF18A GMNN TACC3 PRELID1 SMTN SLC25A39 EXO1 DTL ECT2 NUSAP1 HMGCS1 KIF2C EIF1AX DEPDC1B CENPE KNSTRN E2F8 KPNA2 KLHL21 SCARA3 CDC25B KCTD5 DEPDC7
NES TYMS FAM111B CENPF MLF1 KIF20B KIF22 ARHGAP19 INCENP ARHGEF39 CPA4 USP37 SLC10A4 ESCO2 SAPCD2 EMILIN2 HMMR RNF141 RAD51AP1 ADM RAD51 PRELID3B RAD54B

Link: https://pubchem.ncbi.nlm.nih.gov/compound/9903786
